Organism: Homo sapiens
Source: CM4AI KOLF21J CRISPRi Gene Perturbation Atlas, Harmonizome

Up-regulated genes (293):
FGF21, KRTCAP3, CCL3L3, RIIAD1, ZNF319, ISL1, GABRR2, VN1R1, ARHGAP25, SLC17A8, AMBP, WSCD1, PADI1, LRRK2, C17orf113, CDHR5, MS4A1, OLIG3, CFAP276, ARHGEF16, LRCOL1, WDR64, GRIP1, OR10AG1, MAPK12,
LORICRIN, SDR42E2, TMEM275, TSC2, TRABD2A, GIN1, THSD8, ARHGAP20, SOX3, ADGB, VTCN1, MBOAT4, KLRF1, ELP3, TBX3, PLGLB1, ATOH8, VSIG10L2, TRIM74, MARCOL, ABCB11, TBX10, VSIR, ZPLD1, UBE2U,
KCNH3, AGAP2, ABCA9, EOLA1, SLC6A18, CCER2, LRTM2, LPA, PML, ITGBL1, OPRM1, MMP1, CCDC89, TAL2, ADGRG7, CALHM1, ZNF85, ATG3, WARS1, LOC124903372, ZFP92, RAB4B, ZFR, NT5C1A, JAKMIP1,
POU3F2, ZNF655, DRD4, CFAP45, TEKTL1, GALNT15, TRPM8, NLRP7, GLRA3, ETNPPL, LRRN4CL, FGL2, KRT78, ZNF563, TSPAN1, GAB2, DNAJC22, DENND2D, BAAT, PCP4L1, CCN5, GDPD3, FMO3, SPOCK2, PCDHB14,
ROPN1L, DSG4, PTGDR, ZC3HC1, CLEC12A, CSNK1E, FAM169A, KHDC3L, PPBP, WDR25, NXPE1, SHISAL1, ASB17, RNASE9, PIGG, CRYBB2, DDX53, PIK3C2G, KCNJ10, PRB1, LOC124904411, CFAP100, RSPH6A, UBN2, GPR12,
MS4A12, OXR1, TLDC2, PDIA2, TSPO2, GAS2L2, ZNF331, UNC13C, CDAN1, PRSS41, KIRREL1, NPFF, NACA2, GSTT2, PDHX, GCM1, IDO2, TUBB3, ENTHD1, TMEM225B, TMEM233, FCMR, PLA1A, INSRR, PCDHGA12,
FAT2, SUN3, RALGAPA1, LCN15, IL4I1, CRB1, GFRAL, NCBP2L, GJA9, RAD51AP2, POU2AF2, TNFAIP1, SPINK1, CCDC170, GOLGA6L7, TRIM29, ADRA1B, C5orf47, IFIH1, AMIGO1, PTGIR, DNAJC16, WFDC11, CCDC102A, EEFSEC,
KLK3, TMEM217, CARNS1, ISLR2, STX1B, SVEP1, VAV1, NCCRP1, CIBAR2, GRIA3, LOC124906010, APOBEC3A, ESPNL, EFCAB3, ASB4, GGTA1, SMPD1, PCDHAC2, MUC20, TTC24, BRMS1L, C11orf87, SIGLEC15, TRIM7, CCR6,
TRPC5OS, PRM1, LCT, CD33, GRAPL, S100G, ASB12, EVI2A, NEUROG1, AZGP1, TSFM, WT1, DRC1, EXOC1L, C1orf146, LMX1B, GSTA2, ASIC3, DOCK11, SLC27A2, RAET1E, SGTB, GLOD5, FAM228A, EFNA5,
H4C3, MIP, OR10G3, TRIM50, KCNK7, ZACN, ACKR5, C11orf65, LOC122526780, ADAM20, NOG, ARL5C, SLIT3, ZNF598, GCNT7, PCDH9, PCDHGA11, AJM1, TMEM40, CKM, MSMO1, OR52A5, TMPRSS11A, ODF1, CLDN16,
CALHM5, IL2RA, DLL4, SLC6A17, SULT1E1, RHAG, PTGDR2, ACSM5, ALDOB, CRYGN, CHRNB2, CRYGA, KCNAB1, GPAT3, PXN, LILRB3, ZNF532, SNX11, DENND1B, FAM90A1, MTMR11, HJV, TLE2, OIT3, TMEM185A,
CHRNA1, RBP4, CHRM2, SLC35D2, NMUR1, CCDC78, TREH, RIPPLY3, SPACA1, YRDC, TADA2B, MCHR1, CCDC9B, PTGER1, ALPG, TPD52L1, KCNE4, PDLIM1

Silenced gene: ZFHX3
